# AF-41-BY55_0.01uM

Organism: Homo sapiens
Source: Harmonizome dataset NIBR DRUG-seq U2OS MoA Box Gene Expression Profiles
Set type: drug perturbation
Association: gene-drug perturbation associations by differential expression of gene following drug perturbation
Measurement: gene expression by RNA-seq

Dose=0.01uM, Diethylstilbestrol, Chloride Channel Blockers;Estrogen Receptor (ER) Agonists targeting ESR1, ESR2 (Novartis, 448537)

Increased expression (4):
- CSNK2B (casein kinase 2 beta)
- PDIA4 (protein disulfide isomerase family A member 4)
- FAU (FAU ubiquitin like and ribosomal protein S30 fusion)
- RUVBL2 (RuvB like AAA ATPase 2)

Link: https://pubchem.ncbi.nlm.nih.gov/compound/448537
